Organism: Homo sapiens
Source: Harmonizome dataset NIBR DRUG-seq U2OS MoA Box Gene Expression Profiles
Set type: drug perturbation
Association: gene-drug perturbation associations by differential expression of gene following drug perturbation
Measurement: gene expression by RNA-seq

Increased expression (7):
- TMSB10 (thymosin beta 10)
- BOLA2B (bolA family member 2B)
- UBL5 (ubiquitin like 5)
- PSMB1 (proteasome 20S subunit beta 1)
- RPS21 (ribosomal protein S21)
- RPL31 (ribosomal protein L31)
- RPL38 (ribosomal protein L38)

Decreased expression (1):
- MAB21L4 (mab-21 like 4)

Gene set: AC-58-RM63_10uM
Dose=10uM, Sibenadet, Dopamine D2 Agonists;Dual acting dopamine D2 / beta-2 adrenoceptor agonist;beta2-Adrenoceptor Agonists targeting ADRB2, DRD2 (Novartis, 183812)
Link: https://pubchem.ncbi.nlm.nih.gov/compound/183812
